Organism: Homo sapiens
Source: Enrichr library L1000 Kinase and GPCR Perturbations
Set type: genes differentially expressed after knockdown, knockout, mutation or overexpression of the named gene
Resource: https://clue.io/

Up-regulated or higher (300):
GSTM4, TMSB10, WRN, MEOX2, BMP6, MPL, AAR2, GOLGB1, DDX17, C2CD3, AGAP2, HIF3A, ROM1, IZUMO4, KCNJ13, CDC16, SHCBP1L, SMYD3, ETV2, FAAP100, KANSL3, GC, GSTCD, SHH, GABRA6,
GDF11, COLQ, PPP5C, KNOP1, ZNF518A, CSNK1D, MTM1, DDR1-DT, INTS7, SUPT7L, BICRA, TTLL12, MYL5, ZFAND3, KCNF1, DLX4, UCP1, CD86, GFRA3, CTNNA1, SSX1, RP2, METTL5, PNO1, MRTFA,
SMIM7, KCMF1, ADAMTS7, TMPRSS15, VIPAS39, CAMKK2, ZER1, FLII, TSNAXIP1, BRSK2, PSMA5, EXOC7, PXMP4, MEPE, ETV6, TMEM8B, RBM12B, ULBP1, NPRL2, VAV2, SREBF1, OSGIN2, NOL7, KRT33A, PNPLA2,
ARPC3, TTLL5, TKFC, NDFIP1, PKD2L2, ARMH3, DROSHA, ANKRD1, MST1, BAG6, C13ORF41, FER1L4, MYL9, DSTYK, IKBKB, USP48, BTN2A1, KLRD1, NOP14-AS1, FUBP1, DPM3, MTNR1A, F2RL2, B9D1, JHY,
TAOK2, GHR, TRIO, RFX2, USP34, ITPK1, SUN1, ZFP36L1, POM121L2, SLC27A5, PTMS, LRRC42, ADAM15, VPS53, CSTPP1, CCDC40, MMP27, TUBGCP2, DIRAS2, ZNF76, TTC23, RAD50, ANXA2P3, DNAJB5, CD63,
CEP350, PACSIN2, FOLH1, DGKG, RAB27A, SUZ12P1, C2orf68, ALPI, GEMIN8, XKR8, HLA-DRB4, SLC2A4, MBL1P, TMEM74B, CCZ1, ARHGEF10L, ADCY9, COQ4, SFI1, ONECUT1, SRP14, ZNF335, ZFHX2, P2RX6, FAN1,
ABCA4, NCF4, ST7L, DUT, H2BC11, NECAB3, CCHCR1, FRMPD1, ERN1, CROCC, EML3, IFT20, GLP2R, L3MBTL1, VWA7, PPWD1, KEAP1, TUT1, SEPTIN9, MUC6, PRKD2, SRSF5, MC5R, SNAPC4, KCNA10,
APBB3, SDC2, TMED7, CEP192, CCDC57, DOP1A, RASSF4, RTN1, EWSR1, CBX8, ZNRF4, ICAM3, XPNPEP3, NEUROG1, EEA1, MSH3, HS2ST1, GBP2, PSMB10, TXNIP, PPIL6, NIPBL, LIN7A, HFE, RRP12,
INHA, AKAP17A, PIH1D1, FAM124B, MKKS, DEF6, AMPD2, HLA-G, BCAP29, HOXA5, CFH, BRME1, PCNX2, RBL2, CSPP1, PTPRN2, PAPPA2, APC2, BPY2, ZNF136, HDAC6, SYT17, ASMTL-AS1, NPAS1, ZC3H15,
STS, CASP6, SEPTIN6, LYPLA2P1, ZNF324B, HSPA12A, PDCD6, IFT27, ANGPTL7, KIF3B, ARSD, ANXA2P1, OR2F1, EXOC5, GFRA2, SP100, SH2B1, NPHP4, HMGCS1, NENF, QTGAL, FARS2, SLC4A5, KRT8P12, CYBC1,
GSK3A, KIR2DL5A, FAM114A1, PKLR, FSCN2, SLC14A2, ZBTB40, ARID5A, IDUA, RPS21, PALLD, SYMPK, STAU2, CNNM2, EVI5, KIF25, KLHL29, SHBG, SERGEF, TNKS, KCNIP2, KRT8, PLCE1, LOC729164, MATK,
PKNOX1, PDGFRA, EFHC1, SCAPER, AGBL5, VAX2, ITGA8, ENTPD6, TMEM135, CALD1, MZF1, ZNF337, BBS1, LRRC8B, HPS6, FOXO4, NAT8B, CASS4, TGFB2, MTUS2, CORT, QKI, THRA, OBSL1, KSR1

Down-regulated or lower (300):
ZWINT, WDR18, CDC25C, GRTP1, WDR12, TBL2, CD47, NAGPA, DUS4L, ICA1, LOC646934, STOML2, CYP2R1, HTR1F, ENDOU, H2BC6, CKAP4, HUS1, MRPS12, CCAR2, RFPL2, IL4, RPS23, RAX, ADCY1,
MYCNOS, KDM4D, MED8, TSPO2, CENPM, CLEC4M, TEDAR, SEC22A, CDK5, TTTY14, LRRC8E, GDI2, LOC79999, POU6F1, PAK4, KAT8, CPA4, TNFRSF21, TMEM132A, NPHS1, TLE4, CLEC2D, MLL4, ZNF212, RPS9,
SC5D, ADCY10, ODF1, PPP1R26, MTO1, PLXNA2, TNFRSF14, ELOVL1, MLST8, SSTR2, LILRA6, PPP2R5A, MECR, CNOT1, USP47, PRDM13, EPHB4, LFNG, NUCKS1, PHOX2B, PDZRN3, SCAND2P, TRBV10-2, POLA2, EXD3,
IL24, PRKY, ELK4, PNMA2, RPL23A, KLHL7, RPS13, AMHR2, EIF2B3, ZNF586, IKZF3, SPTBN2, UBA6, JMJD7, NDUFA9, MICU1, IL11, RRP15, CPLX2, DOCK5, CCR2, NPHS2, ZNF613, ADH7, S100A6,
MATR3, ATP6V0E1, LRAT, TRAV8-3, MPRIP, ARAP1, ESRRB, NRF1, GSTM1, AGFG2, WDR76, CTSL, SYT5, MCM3AP, SNTB2, DSN1, NOP56, PSMG2, PAQR5, SFT2D2, ARHGEF11, ALKBH4, NOP2, RINT1, ACADL,
AQP2, CETP, GDAP1L1, CD320, CBLB, OSBPL10, ENTPD7, G6PD, LCAT, CIITA, ADAM20, DNA2, SRRM1, GLI1, AMPD3, BRCC3, GMEB1, CCT5, MCM10, LILRB2, GEMIN2, CBL, NTN3, JPT2, DPH2,
SDHA, EIF1AY, MMADHC, XPO4, GPR45, SEMA4F, RECQL5, TCTN3, PRRC2A, SCIN, TRAF2, PTGDR, PFN1, CYC1, GPR25, ZDHHC24, FAM66D, FIS1, MINPP1, HERC2P3, LTB, UTY, BORA, GTF2H1, EEF1A2,
KCNG1, SAP130, ASCC1, AVPR1B, RFC4, CWF19L1, LSM2, DLK2, OTUD7B, RPL41, USP15, ELF4, CDCP1, TNPO2, TMPRSS11D, BORCS8, UBE2G1, ACP5, GDF15, GAN, P3H1, RCE1, PHLDA1, CHAF1A, CSNK2B,
TP63, SLC52A2, SLC6A2, ABHD6, TMEM186, DDX51, MSX2, AKIRIN2-AS1, CAMSAP1, MED4, FLT3LG, PEX13, GINS3, SEPTIN7, EIF4B, C10orf88, CUL2, FZR1, HK2, PRDM10, IL3RA, WDR4, KRT37, MVK, AGO3,
S100G, EI24, NRP2, MMP11, KRT81, DDX56, CLN3, TUBB3, TNIP3, ABCD2, TAF1A, RFC5, EXOSC2, POLDIP3, PRPF40A, PAIP2B, SEC62, ZNF205-AS1, PLK3, VSX1, PAX9, SAV1, DCAKD, C14ORF56, AOC2,
PSMD5, RPN1, MET, RBM19, TRIM21, PIGQ, NECTIN1, PSMA2, MCPH1, RAN, CTRL, SLC22A7, CRY2, ENTPD2, ACRV1, PRRC2B, COQ3, CNTRL, IGHG1, FOXE3, RPL3, PTPRJ, DDX3Y, SLC25A10, RPS2,
ZNF205, ABI2, KRT84, NOC4L, ABTB2, GRM8, SMG6, RRP7A, IGHA1, OR10C1, CXCR6, ORC5, CABP5, SLC49A3, SESN1, VBP1, GP1BB, EAF2, SHPK, TMCC2, POMZP3, CORO7, LSM5, BCAS4, MSL2

Gene list: VIPR1 knockdown 96h A549
